# CPC005 HCC515 6H-mitoxantrone dihydrochloride-10.0

Organism: Homo sapiens
Source: Enrichr library LINCS L1000 Chem Pert
Set type: genes differentially expressed after treatment with a drug or compound
Resource: https://clue.io/

Up-regulated or higher (53):
AKAP13, APOC4, APOE, AQP9, ARHGDIA, ATP8B2, BCKDHB, BRCA2, BTD, CDK10, CENPN, CIB2, CYP1A2, DOCK2, ECEL1, EPS8, ETAA1, FEV, FGF18, GCLC, GSAP, HSPA1L, HUS1, IDH3B, IDH3G,
IER3IP1, IFNGR1, IGFALS, IL16, IL22RA1, KAT7, KAZN, KHDRBS3, KIF17, KRT12, KRT13, MCAM, MSX1, NEU2, NUP160, OCEL1, PAH, PIP4K2A, PRY, RB1, REEP4, RIPOR1, SPAG1, TAFAZZIN, TGFB2,
TP53AIP1, USP22, ZNF451

Down-regulated or lower (154):
ABCA5, ABCA6, ADAMTS7, ADH5, AGAP2, AIPL1, ALX3, AMACR, AMDHD2, ANGPTL2, ANKRD10, ANKRD2, AOAH, AP1M2, AP3S2, AQP1, ARHGAP25, ARHGAP35, ARID5B, ARMC9, ASF1A, ASIC2, ASMT, ASPN, ATP2B3,
ATP2C1, ATP6V1E1, ATXN7L1, AUP1, AURKA, BBIP1, BCLAF1, BHLHE40, BIRC5, BNIP3L, BRD3OS, BTG3, C3, C6orf120, C6orf62, CA4, CACNA1I, CACNB1, CALD1, CALU, CARMIL1, CASP10, CASP3, CASP6, CCDC33,
CCDC40, CCL5, CCN2, CD24, CD6, CDK16, CENPC, CERS4, CFLAR, CHRNG, CIAPIN1, CLDN7, CLPX, COIL, CRB1, CREBBP, CREBZF, CSNK2A1, CSTF2T, CTF1, CTRL, CYP3A43, CYSLTR2, CYTH1, DCAF6,
DCLK2, DCP1A, DIP2C, DNAL4, DPYSL3, EDNRB, EFCAB11, EGFR, EIF1AX, EMC7, EML3, EPAS1, EXO5, FAIM, FAM13A, FAM149B1, FAM153A, FBXL12, FBXO38, FCGR2C, FDFT1, FKBP8, FLAD1, FMO2, FUT3,
FUT7, GALNT2, GNAL, GTF2E2, GTF3C5, GUCA1A, HCG4B, HDAC6, HFE, HLA-B, HLA-C, HOMER2, ICAM1, IFNA2, IGSF9B, IPO13, JMJD6, JPT2, KIF14, KXD1, LIPA, LPGAT1, MNAT1, MOG, NALF1,
NPAS2, P2RY13, PAN2, PAXBP1, PCM1, PHKB, PIGV, PRKAR1A, RAB3GAP1, RAC2, RECK, RFC2, RGS10, SH3BP5, SLC19A4P, SMNDC1, SPATA7, STAT5B, SYDE1, TCERG1, TNFRSF21, TP53BP1, TRMT5, USP6NL, UTP25,
ZNF783, ZNF79, ZNHIT2, ZNHIT6
